Set: RP13-20L14.6-ASO_G0265458_AD_03-DEGs (part 1 of 2)
Species: Homo sapiens
Database: Enrichr library FANTOM6 lncRNA KD DEGs
Set type: genes differentially expressed after knockdown, knockout, mutation or overexpression of the named gene
Resource: https://fantom.gsc.riken.jp/6/

Up-regulated or higher (1158):
AARS2, ABCA11P, ABCA3, ABCC2, ABCC5, ABHD10, ABHD4, ABL2, ABRACL, ABTB1, ACADSB, ACER2, ACOT13, ACOT7, ACP5, ACTR6, ADA, ADAMTS7, ADAMTS7P4, ADAT2, ADGRG1, ADGRG6, ADGRL4, ADNP2, ADORA2B,
ADPRH, ADPRHL1, ADRB2, ADTRP, AEN, AGBL3, AGTRAP, AIG1, AIP, AKAP3, AKAP8L, AKR1A1, ALAS1, ALKBH2, ALOX12-AS1, ALS2CL, AMPD2, ANAPC13, ANKLE1, ANKRA2, ANKRD1, ANKRD13C-DT, ANKRD46, ANO7, AOX1,
AP1S3, AP3M2, APH1B, APOBEC3D, APOBEC3F, APOBEC3G, APOD, APOL2, APOL3, APTX, AQP1, AQP3, ARHGDIB, ARHGEF33, ARK2N, ARL14EP, ARL6, ARMCX1, ARSG, ARVCF, ASB5, ASNSD1, ASPN, ASTN2, ATF7IP2,
ATG13, ATP6V0A1, ATP6V1A, ATP6V1C1, ATP8B1-AS1, B4GALNT2, BATF2, BCL11A, BDNF-AS, BEX1, BFSP1, BHLHE40, BHLHE40-AS1, BIRC3, BLOC1S2, BLVRB, BLZF1, BOC, BPGM, BPNT1, BRWD3, BTBD10, BTF3L4, BTG2, BTN3A2,
C10orf105, C12orf75-AS1, C17orf100, C1QTNF2, C21orf91, C3orf52, C6orf132, C6orf141, C6orf52, C8orf76, C9orf72, CA13, CABYR, CACFD1, CALCRL, CALHM5, CALHM6, CAMK1G, CAPN10-DT, CARD6, CASP1, CASP3, CASP4, CATSPERG, CAVIN2,
CCDC126, CCDC15, CCDC186, CCDC32, CCDC69, CCDC81, CCDC9B, CCDST, CCL2, CCL26, CCNB1IP1, CCNH, CCNT1, CD163L1, CD274, CD36, CD40, CD82, CD83, CDC40, CDIP1, CDK15, CDK20, CDKN1A, CDO1,
CELSR3, CEP135, CEP15, CEP95, CES2, CFAP251, CFAP58, CFAP95, CFH, CGRRF1, CHCHD7, CHIC1, CHMP2B, CHMP3, CHORDC1, CHST3, CIBAR2, CIITA, CISD1, CLCA2, CLCN4, CLCN5, CLDN1, CLDN22, CLDN4,
CLEC2B, CLGN, CLN8, CLP1, CMBL, CMKLR2, CNBD2, CNIH1, COA7, COIL, COL13A1, COL4A5, COL7A1, COMTD1, COQ10B, COQ3, COX11, CPA4, CPE, CRB1, CREB5, CREBRF, CROT, CRYM, CRYZ,
CTSD, CTSH, CTTNBP2NL, CXCL14, CXCL3, CXCL8, CYCS, CYFIP2, CYP1B1, CYP39A1, CYYR1-AS1, DAP3, DAPK1, DCUN1D1, DDB2, DDRGK1, DDX31, DDX3Y, DEDD2, DENND4A, DEPDC7, DERL1, DGKA, DGKG, DGKI,
DHFR2, DHRS3, DHRS7, DHX29, DIAPH2-AS1, DIS3, DLG2, DLL3, DLX2, DMD, DMGDH, DNAH6, DNAI3, DNAJB4, DNAJC18, DNAJC6, DOCK9, DRC9, DTD2, DUSP15, DUSP3, EAF1, EAF2, ECE2, ECEL1P2,
EDA2R, EDN1, EDNRA, EDRF1-DT, EED, EEF1D, EFCAB5, EFL1, EIF2A, EIF3M, EIF5A2, ELL, ELOVL4, EMC1-AS1, EML2-AS1, ENC1, ENKUR, ENO2, ENPP4, ENTPD1-AS1, ENTPD7, ENY2, EOGT, EPDR1, EPHA2,
EPHB1, EPHX2, EPRS1, EPSTI1, ERCC6, ERCC6L2-AS1, ERICH5, ERN1, ERO1B, ESCO1, ESM1, ETFDH, EVI2A, EXOC8, EXPH5, EYA1, FABP4, FABP5, FAM13C, FAM162A, FAM180A, FAM221A, FAM50B, FANCM, FAS,
FBLN5, FBXO44, FBXO6, FCRLA, FDXR, FERMT1, FGF1, FGFR1OP2, FIGN, FILIP1, FIRRE, FKBP14, FKBP7, FLRT2-AS1, FLRT3, FMN1, FOXO4, FPGT, FPGT-TNNI3K, FRRS1, FSTL3, FUCA1, FURIN, G0S2, GAA,
GALNT15, GALNT3, GALNT5, GARRE1, GAS5, GASK1B, GASK1B-AS1, GBA1LP, GBGT1, GCA, GCLM, GDAP1, GDF15, GDNF, GDPD1, GDPGP1, GGT1, GLA, GLDN, GM2A, GNE, GNL3, GNPDA1, GOLT1B, GPATCH4,
GPR39, GPR68, GPRC5D-AS1, GPX1, GRAMD1C, GSTM3, GSTZ1, GTF2B, GZF1, HAS2, HBEGF, HDAC9, HDIP1, HELB, HELZ2, HERC5, HERC6, HES1, HILPDA, HIP1R, HLA-DPA1, HLA-F, HMGA2-AS1, HMGN5, HMOX1,
HRCT1, HSD17B2, HSD17B7, HSD17B7P2, HSPA4L, HSPB3, HSPB8, HSPBAP1, HTR1B, HVCN1, ICAM1, IFI30, IFI44, IFIH1, IFIT1, IFIT2, IFIT3, IFITM10, IFNGR1, IKZF5, IL11, IL12A, IL13RA2, IL17B, IL1RAP,
IL1RN, IL31RA, IL32, IL7, IL7R, IMPDH2, INA, INHBA, INKA2-AS1, INO80C, INPP5F, INSYN2B, INTS12, INTS13, INTS6L, INTS7, IP6K3, IRF2BP2, ISG15, ISL1, ITGA2, JAKMIP3, JKAMP, JRK, KBTBD3,
KCNE4, KCNJ8, KCNQ3, KIAA0040, KIAA0930, KIAA1217, KIF21A, KIF6, KISS1, KLF2, KLF8, KLHL21, KPNA5, KRABD5, KRT17, KRT34, KRT7, KRTAP2-3, KTN1-AS1, L3HYPDH, LACC1, LACTB2, LAMB3, LAMC2, LAMP2,
LAPTM5, LASTR, LCE2A, LGALS8, LGALS9, LGALSL, LIMS3, LINC00683, LINC00839, LINC00856, LINC00886, LINC00960, LINC01119, LINC01128, LINC01204, LINC01270, LINC01291, LINC01503, LINC01600, LINC01615, LINC01629, LINC01679, LINC01812, LINC01894, LINC02482,
LINC02561, LINC02609, LINC02762, LINC02802, LINC02984, LINC02985, LINC02987, LINC03011, LIPA, LIPT1, LLPH-DT, LMCD1, LMF1-AS1, LNCOG, LNCTAM34A, LNP1, LNPEP, LNROP, LOC100128398, LOC100419170, LOC100422399, LOC100507156, LOC101927476, LOC101927727, LOC101928160,
LOC102723834, LOC105378663, LOC124900177, LOC154761, LOC375196, LOC401312, LPIN3, LPXN, LRATD2, LRRC15, LRRC2, LRRC61, LRRC8C-DT, LRRC8E, LTAP1, LY6S-AS1, LY96, LYPLA2, MAB21L1, MAFB, MAFTRR, MAGEH1, MAMDC4, MANCR, MAOA,
MAP1S, MAPKBP1, MARCHF4, MARS2, MAST4, MCM3AP-AS1, MDM2, MED17, METTL16, MFAP5, MGAT5B, MGST2, MIA2, MICA, MINDY1, MIR181A2HG, MIR3189, MIR3681HG, MIR584, MLF1, MLKL, MMP1, MMP3, MMRN2, MON1A,
MOV10L1, MPHOSPH10, MR1, MREG, MRPL14, MRPL35, MRPL44, MSL3, MSMO1, MT1F, MT1L, MT2A, MTCL3, MTND6P22, MTRR, MX2, MYLK-AS1, MYO6, MYORG, MYOSLID, N4BP2L1, NABP1, NANOS3, NAP1L3, NAPEPLD,
NAT9, NAV3, NBEAL2, NBEAP2, NBN, NCEH1, NCOA7, NCR3LG1, NDNF, NDP, NDUFA5, NDUFA8, NDUFAB1, NEFH, NEFM, NETO2, NEU1, NEU3, NEURL1, NFATC2, NFE2L3, NFKB2, NFYC, NGF-AS1, NIFK,
NINJ2, NIPAL3, NKIRAS1, NKRF, NMD3, NME1, NME1-NME2, NME2, NOCT, NOL6, NOP2, NOPCHAP1, NPC1, NQO1, NR1D1, NRIP3, NRXN2, NTPCR, OAS2, OAZ2, OAZ3, OLFML1, OLMALINC, OLR1, ORC4,
OSER1, OSER1-DT, OTUB2, OTUD6B-AS1, P2RX7, P4HA2, P4HTM, PACC1, PALS1, PANK1, PAPLN, PAPOLG, PAPPA, PARD6G-AS1, PARP14, PATL2, PAX3, PCDH10, PCDH10-DT, PCDH9, PCNA, PDCD2L, PDCD6IP-DT, PDGFA, PDRG1,
PELATON, PELO, PEMT, PERP, PEX3, PGBD2, PGBD4, PGF, PHACTR4, PHF6, PHIP, PHPT1, PICART1, PIDD1, PIERCE2, PIP5K1A, PKD1L1-AS1, PKD1L2, PLA2G4C, PLAAT3, PLAUR, PLCD1, PLCD3, PLCXD1, PLCXD2,
PLEKHA8P1, PLEKHB2, PLEKHG4, PLEKHN1, PLS1, PLTP, PLXNB1, PLXNB2, PLXNB3, PMAIP1, PMEPA1, PNMA8A, PNP, PODXL2, POLH, POLM, POLR1A, POLR1B, POLR1C, POLR2H, POLR3A, POLR3E, POLR3G, POU2F2, POU5F1,
PPID, PPME1, PPP1R13L, PPP1R15A, PPP1R2, PPP4R4, PRELP, PRKAB2, PRKD2, PRLR, PROCR, PRPF3, PRPSAP2, PRRG2, PRXL2A, PSEN2, PSG2, PSG4, PSG5, PSG6, PSG8, PSG8-AS1, PSORS1C1, PSTK, PSTPIP2,
PTCHD4, PTER, PTP4A3, PTPRD-AS1, PTPRH, PTRH2, PTRHD1, PUS3, PWP2, QPCT, RAB27B, RAB2B, RAB30, RAB33B, RAB3A, RAB4A-AS1, RAG1, RAPGEF3, RASGRP3-AS1, RBM18, RBM22, RBM33-DT, RBM41, RBM43, RBM47,
RBP1, RCBTB1, RCHY1, RCL1, RETSAT, RFTN2, RGPD5, RGPD8, RHBDF2, RHEBL1, RHOB, RMP64, RN7SKP11, RN7SL521P, RNA5SP284, RNASEL, RNF113A, RNF122, RNF123, RNF144B, RNF185, RNF19B, RNF212, RNF41, RNFT2,
ROBO4, RPAIN, RPAP2, RPL13AP20, RPL23AP82, RPL26P27, RPL27, RPL27P4, RPL30, RPL32P3, RPL4, RPL6, RPL7P9, RPS13, RPS19, RPS27A, RPS27L, RPS28, RPS3, RPS5, RPS8, RPSAP52, RPUSD4, RRAD, RRM2B,
RSL1D1, RSL24D1, RTL5, RTP4, RUNDC3A, RUSC2, RXYLT1, S100A13, S100A2, S100A3, SAMD9, SAT2, SBDS, SBSN, SCHIP1, SCPEP1, SDC1, SEC11C, SEC14L2, SEC16B, SELENOI, SELENOK, SELENOP, SEMA6D, SERPINB10,
SERPINB2, SERPINB7, SERPINB8, SERPINI1, SERTAD1, SETD9, SH3BGR, SH3BGRL2, SH3BP5L, SH3D19, SH3TC2, SH3TC2-DT, SHLD1, SINHCAF, SIRT4, SKIDA1, SLC10A6, SLC13A3, SLC16A1, SLC16A14, SLC16A4, SLC17A5, SLC22A4, SLC25A17, SLC25A19,
SLC25A30, SLC27A5, SLC28A3, SLC29A1, SLC2A12, SLC31A2, SLC35B4, SLC37A2, SLC38A5, SLC39A10, SLC3A2, SLC45A3, SLC46A3, SLC66A1LP, SLC6A15, SLC6A17, SLC7A11, SLFN12, SLFN5, SLU7, SMG8, SMPDL3A, SNCG, SNHG12, SNHG15,
SNHG16, SNHG20, SNHG25, SNHG26, SNHG8, SNORA13, SNORD104, SNORD14C, SNORD42B, SNRK, SNX2, SOD1, SORD, SP110, SP140, SP2-AS1, SP2-DT, SPAAR, SPAG1, SPMIP4, SPP1, SPR, SPRTN, SQOR, SRA1,
SREK1IP1, SRP14-DT, SSB, SSBP3, SSTR1, STARD8, STAT4, STEAP1, STEAP3, STING1, STK26, STOM, STPG1, STX1A, SUGCT, SULF2, SUSD6, SWSAP1, SYCP2, SYNE1, SYNPO, SYS1, SYS1-DBNDD2, SYT9-AS1, SYTL3,
TADA1, TAF1D, TAF7L, TAGLN3, TBC1D8B, TBX4, TBX5, TCAIM, TCEA3, TCIM, TCN2, TDG, TDRKH, TEN1, TEN1-CDK3, TEP1, TEX29, TFAM, TFAP2A, TFB1M, TFB2M, TFPI, TGDS, TGS1, THAP2,
THBS4, THSD1, THUMPD2, TLE4, TM4SF1, TMCC1-DT, TMCC3, TMCO1, TMEM109, TMEM144, TMEM14A, TMEM154, TMEM161A, TMEM171, TMEM177, TMEM204, TMEM242, TMEM30A-DT, TMEM35A, TMEM38B, TMEM63B, TMEM68, TMT1A, TNFAIP3, TNFRSF10A,
TNFRSF10C, TNFRSF14, TNIP3, TNNI3K, TP53, TP53I3, TRAF3IP2, TRAM1L1, TRAPPC2B, TRIAP1, TRIM21, TRIM22, TRIM23, TRIM32, TRIM35, TRIM55, TRIM6, TRIM6-TRIM34, TRIM68, TRIP11, TRMO, TRMT10C, TSHZ1, TSLIG3C, TSNAX,
TSNAX-DISC1, TSPAN10, TSPAN11, TTC12, TWNK, TXN, TYMSOS, TYW3, UBA6, UBA7, UBE3D, UBIAD1, UBXN6, UNC5B-AS1, UPP1, UQCC6, UQCRH, UQCRHL, USF1, USP18, USP3, USP45, USP54, UTP14A, UTP23,
UTP25, UTP3, UTS2B, VIT, VPS13C, VPS18, VPS33B, VWCE, WBP2, WDR12, WDR44, WDR5B, WDR89, WEE2-AS1, WNK3, WNT3, XPC, XYLB, YBEY, YBX3, YPEL5, ZBED5-AS1, ZBTB40, ZC3H8, ZDHHC12-DT,
ZFAND2A, ZFHX2, ZFP82, ZMIZ1-AS1, ZNF10, ZNF100, ZNF136, ZNF143, ZNF175, ZNF185, ZNF189, ZNF195, ZNF215, ZNF219, ZNF222, ZNF223, ZNF224, ZNF225, ZNF225-AS1, ZNF227, ZNF230, ZNF232, ZNF234, ZNF264, ZNF266,
ZNF267, ZNF273, ZNF28, ZNF280C, ZNF286A, ZNF286B, ZNF287, ZNF30, ZNF322, ZNF337, ZNF33A, ZNF33B, ZNF35, ZNF365, ZNF37A, ZNF391, ZNF415, ZNF420, ZNF423, ZNF425, ZNF433-AS1, ZNF438, ZNF441, ZNF468, ZNF473,
ZNF474, ZNF480, ZNF483, ZNF484, ZNF485, ZNF491, ZNF516, ZNF524, ZNF525, ZNF527, ZNF540, ZNF547, ZNF548, ZNF549, ZNF561, ZNF563, ZNF566, ZNF567, ZNF569, ZNF56P, ZNF573, ZNF587B, ZNF589, ZNF600, ZNF611,
ZNF616, ZNF622, ZNF667, ZNF670-ZNF695, ZNF675, ZNF702P, ZNF709, ZNF721, ZNF738, ZNF76, ZNF774, ZNF780A, ZNF785, ZNF79, ZNF790, ZNF799, ZNF813, ZNF814, ZNF816-ZNF321P, ZNF845, ZNF850, ZNF860, ZNF879, ZNF888, ZNF92,
ZP3, ZSCAN30, ZSCAN5A, ZSCAN9, ZSWIM3, ZSWIM4, ZUP1, ZYG11A

Down-regulated or lower (1956):
A4GALT, AACS, ABCC1, ABCC3, ABCC4, ABHD11, ABHD12, ABHD17C, ABHD6, ABLIM1, ABTB3, ACADVL, ACAN, ACBD7, ACD, ACE, ACER3, ACLY, ACOT11, ACSF3, ACSL3, ACSS1, ACSS3, ACTG1, ACTG2,
ACTN4, ACVR1, ACVR1B, ADAM12, ADAM19, ADAM23, ADAMTS10, ADAMTS14, ADAMTS15, ADAMTS3, ADCY3, ADCY4, ADGRA2, ADGRB2, ADI1, ADNP-AS1, ADPGK, ADPRS, ADRA1B, ADRA1D, ADRA2A, AEBP2, AFAP1, AFG3L2, AGBL5,
AGFG2, AGO1, AGPAT2, AGPS, AGTPBP1, AHCYL2, AHI1-DT, AHNAK, AIDA, AIFM3, AKR1C1, AKR1E2, AKT1S1, AKT2, AKT3, ALDH1A3, ALDH1B1, ALDH7A1, ALX3, AMIGO3, AMPH, ANKIB1, ANKLE2, ANKRD33B, ANKRD42,
ANKS1A, ANO10, ANOS1, ANTXR1, ANXA11, ANXA2R-AS1, AP1B1, AP2A2, AP4E1, AP5S1, APBA2, APBB1IP, APCDD1L, API5, APLF, APLN, APMAP, APOC1, APPL1, APPL2, ARB2A, ARF3, ARF5, ARF6, ARFGEF1,
ARGLU1, ARHGAP10, ARHGAP11A, ARHGAP17, ARHGAP19, ARHGAP19-SLIT1, ARHGAP22, ARHGAP24, ARHGAP26, ARHGAP29, ARHGAP33, ARHGAP39, ARHGAP42, ARHGAP5, ARHGEF1, ARHGEF12, ARHGEF18, ARHGEF40, ARHGEF6, ARID2, ARID5A, ARIH2, ARL10, ARL16, ARL4C,
ARL5AP3, ARL6IP4, ARL6IP6, ARMC9, ARMH3, ARNT2, ARPC2, ARPC5L, ARPIN, ARPIN-AP3S2, ARRB2, ARRDC1-AS1, ARSB, ARTN, ASAP2, ASAP3, ASB1, ASF1B, ASPHD1, ASPSCR1, ATAD2, ATAD3A, ATE1, ATG10, ATG14,
ATG16L2, ATG2B, ATG7, ATOH8, ATP11A, ATP11C, ATP23, ATP2A1-AS1, ATP2B1, ATP2C1, ATP6V0A2, ATP9A, ATPAF1, ATXN1, ATXN10, ATXN1L, AUH, AVEN, AXIN2, AXL, B3GALT4, B3GLCT, B3GNT8, B3GNT9, B4GALT7,
BAALC, BACE2, BAD, BAIAP2-DT, BASP1, BAZ1A, BAZ1A-AS1, BBS2, BBS4, BBS9, BCAM, BCAR1, BCKDHB, BCL2, BCS1L, BDH1, BDKRB2, BDNF, BEND3, BICC1, BICRAL, BIN1, BLTP1, BMERB1, BMF,
BMI1, BMPR1A, BOK, BRAF, BRD3, BRD3OS, BRF1, BTBD6, BTBD9, C12orf75, C16orf86, C16orf95-DT, C1orf198, C1orf220, C1orf35, C1orf54, C1orf56, C21orf58, C2orf68, C3orf18, C5orf63, C6orf120, C8orf33, C9orf40, CA11,
CA12, CAB39L, CABLES1, CACNA1A, CACNA1C-IT2, CACNA2D1, CACTIN, CALD1, CAMK1D, CAMK2N2, CAMKK2, CAMKMT, CAMTA1, CAND2, CAPN5, CAPRIN2, CAPZB, CARMIL1, CARNMT1, CASC2, CASP12, CATSPER2P1, CATSPERE, CAV2, CAVIN3,
CBS, CBX2, CCDC102B, CCDC106, CCDC136, CCDC137, CCDC183-AS1, CCDC24, CCDC71L, CCDC74A, CCDC74B, CCDC8, CCDC85B, CCDC91, CCN1, CCNA2, CCND1, CCND3, CCNE1, CCNF, CCNY, CCZ1P1, CD248, CD47, CDC16,
CDC20, CDC25A, CDC25B, CDC42BPA, CDC42EP1, CDC42EP3, CDC42EP4, CDC50A, CDC73, CDCA2, CDCA3, CDCA5, CDCA7, CDCA7L, CDCA8, CDH11, CDH13, CDIN1, CDK19, CDK2AP1, CDK8, CDKAL1, CDKL5, CDKN2D, CDKN3,
CDS2, CDYL, CDYL2, CEBPB, CEBPD, CEBPG, CELF1, CEMIP, CEMIP2, CEND1, CENPE, CENPT, CEP131, CEP295, CEP350, CEP55, CEP85L, CERCAM, CERK, CEROX1, CERS1, CERS4, CFAP119, CFAP20DC, CFAP418,
CHD1L, CHDH, CHERP, CHKB, CHKB-CPT1B, CHMP6, CHRAC1, CHRM2, CHST11, CHTF8, CISH, CITED4, CKAP4, CLDN11, CLDN23, CLEC16A, CLIC4, CLIP1, CLIP2, CLN5, CLN8-AS1, CMAHP, CMSS1, CMYA5, CNKSR3,
CNOT11, CNPY4, CNTNAP1, COL11A1, COL14A1, COL15A1, COL18A1, COL1A1, COL21A1, COL23A1, COL3A1, COL4A2, COL6A1, COLEC12, COLGALT1, COP1, COTL1, COX7A1, CPD, CPM, CPS1, CPT1A, CPXM1, CPXM2, CPZ
